CPC014 A549 6H-BRD-K68174511-10.0
Homo sapiens, Enrichr library LINCS L1000 Chem Pert

Set type: genes differentially expressed after treatment with a drug or compound
Resource: https://clue.io/

Up-regulated or higher (93):
PRCP, PPP1R17, IL6ST, AICDA, HS2ST1, ITGBL1, IGHA1, KIAA0753, HESX1, KBTBD11, DENR, ST8SIA3, JUN, CLCNKB, USP29, HIGD1A, TLCD3A, HNRNPD, HAX1, MALT1, INTS9, SPR, AKIRIN2-AS1, ALG12, GTPBP1,
PLPBP, JPT2, PGAM1, PTK2B, GRIN2A, NFIB, HSPA1A, TRIM13, ENTREP3, DGAT1, ERG28, OGFOD1, CDC45, BTG1, CBLL1, APRT, CHIC2, PPFIBP2, CCDC59, AOX1, LGI1, CRYGB, MAMLD1, PRPSAP2, MPC2,
BTN3A2, PCK2, APEH, PCLAF, RHO, CRYGC, HNRNPA3, TOR1AIP1, BABAM2, CTSL, GCLC, CAV2, PLEKHH3, IPPK, ARHGAP12, MISP, GPER1, GRIK1, EI24, DICER1, ETV2, DIAPH1, LILRB3, NCR1, XK,
DKFZP434A062, PIK3R3, CASP6, ADCY9, ATF2, DHRS12, KAT8, PROS1, CRYZ, CDC14A, C11orf71, GZMA, CAPN10, CS, AFM, CEP164, PDS5A, ATN1

Down-regulated or lower (61):
ADCK2, EZH2, NIPSNAP2, CD207, LINC01565, ADRB2, MELK, SH3BP5, DNAI2, SESN1, EBAG9, CHD7, ARHGAP25, ASXL2, ADAM17, FIRRM, ANK1, ELP5, DEPDC5, DNAH17, CGRRF1, IKBKE, CASP2, PDIA6, LINC00574,
ENSA, CIRBP, TIMELESS, ACYP2, ELAVL4, AGPAT1, IGFBP1, IGFBP2, CORIN, DUSP4, CMA1, DPY19L2P2, TIMM9, ATP6V1E1, FAM120A, GPX7, PNMA2, BTD, RAB4A, ACSBG1, AMZ2, FKBP4, EED, FAM149B1, FAM153A,
EPB41L1, ABCF3, CASP3, PHGDH, OGT, AURKA, CDT1, BMP1, TEDC2, XBP1, KNOP1
